Organism: Mus musculus
Source: Enrichr library Drug Perturbations from GEO
Set type: genes differentially expressed after treatment with a drug or compound
Resource: http://www.ncbi.nlm.nih.gov/geo/

Up-regulated or higher (267):
1600020E01Rik 2610005L07Rik 3110040M04Rik 4632427E13Rik 6820431F20Rik 9130221J17Rik A630072M18Rik Acod1 Afp AI845619 Akr1b1 Alyref2 Ampd3 Ap4s1 Arg2 Arl5b Baz1a BB070754 BC080696 Bcl2l11 Blcap Bud31 Bzw1 Caprin2 Cat
Ccl2 Ccl3 Ccng1 Ccr1 Cdcp1 Cep76 Chchd2l2 Chka Clec5a Clk4 Coq10b Cpeb4 Creld2 Crtam Csf3 Csrnp1 Csrnp2 Ctnnal1 Cxcl2 Cxcl3 Cyb5d1 D8Ertd56e Ddias Ddx3x Degs1
Dis3 Dkc1 Dnaja1 Dnajb1 Dnajb9 Dnttip2 Dusp1 Dusp2 Dusp5 E030042N06Rik Eaf1 Eda2r Eid3 Eif2b3 Eif5 Errfi1 Esco1 Esd Fabp4 Fabp5 Fam72a Fbxo15 Fbxo30 Fbxo33 Fosb
Fosl1 Fzd5 G530011O06Rik Gabarapl1 Gabpa Gadd45a Gadd45b Gadd45g Gclm Gdpd1 Ggps1 Gldc Glrx Glul Gm13363 Gm14057 Gm15247x Gm2223 Gmfb Gpat3 Gpbp1 Gpnmb Gsta1 Gsta2 Gtf2h1
Gzmm H2bc13 H2bc18 H2bc4 Hao1 Hbegf Hccs Hexim1 Hmox1 Homer1 Cpd Hsp90aa1 Hsp90b1 Hspa1a Hspa1b Hsph1 Ier3 Ifrd1 Il1b IL1F9 Il1rn Il36a Il6 Il7r Jade3
Katna1 Kctd12 Kdm6b Kitl Klf4 Kpna1 Lcn2 Lix1 LOC100504952 LOC552906 Lrrc8d Luc7l3 Ly96 Maff Mafk Map2k3os Mcoln2 Mdm2 Mettl6 Mier3 Mir155 Mir22hg Mlkl Mmp9 Mogat1
Mylip Nabp1 Ndufb1 Nfkbiz Arc Nol8 Nop58 Oser1 Osgin2 Otud6b Pdpn Pex12 Pgrmc1 Phlda1 Pilra Pim1 Pla2g5 Plaur Plk2 Pno1 Pnp2 Polr2k Ppa1 Ppic Ppp1r15a
Prkg2 Procr Prrg4 Prxl2a Psmd1 Psmd12 Psmd5 Psmd6 Ptger2 Ptgs2 Ptp4a1 Ptpre Qpct Rab15 Rasd1 Rbm18 Rcan1 Rel Rgcc Rmdn2 Rnf183 Rnf225 Rrn3 Rsad2 Rsl1d1
S100a8 Sap18 Sat1 Sbds Cd36 Selenok Selenos Serpinb2 Serpinb9 Serpine1 Sertad1 Sfpq Sgk1 Sgpl1 Simc1 Sirt1 Skp1 Slc11a1 Slc17a6 Slc19a2 Slc40a1 Slc7a11 Slpi Smyd4 Snhg3
Snrpa1 Socs3 Spink5 Sqstm1 Srsf2 Srxn1 Stap1 Taf1a Tafa2 Tent5c Tex19.1 Tex30 Tfb2m Tfrc Tgoln1 Tgoln2 Thbd Tiparp Tlcd2 Tmem171 Tmem98 Tstd2 Ttc1 Tuba1a Tubb2a
Txnrd1 Ubxn8 Upp1 Urah Usp17la Utp14b Utp4 Vamp7 Vmp1 Vps35 Zbtb11 Zc3h15 Zfand2a Zfp800 Zswim6 Zwint Zzz3

Down-regulated or lower (333):
Gm11772 Rassf5 Espl1 Rere Usp2 Eid1 Klk1b5 Filip1l Hpcal1 Vegfb E2f8 Lsp1 Cd5 Eno2 Wbp1 Pimreg NAT6 Hmg20b Gpsm2 Ndufv3 Stx16 Fbxl8 Wee1 Tpra1 Rnf145
Vars1 Nlrx1 Prc1 Supt3 Smad6 Arrb1 Oip5 E2f2 Ttc17 Hmx2 Nanp Cbx6 Bbc3 Fastk Xpc Kif18b D030029J20Rik Rgl2 Plk1 Aldoc Daglb Ogfrl1 Naglu Id3 Eif1b
Pck2 Pik3r5 Slfn4 Ccnd1 Zmat3 Camkk2 Zfp692 Angptl6 Tsen34 Fam78a Bri3 Egln1 Nemp1 Dnmt1 St8sia4 Bcl9 Rnf123 Ctdsp1 Mrtfa Bub1b Scaf1 Zfp362 Mapk3 Akna Ccdc85b
Myo1c Slc16a3 Spata13 Gys1 Sema4g Kmt2b Kmt2d Top2a Syvn1 BB166591 Usp21 Adam6b Neat1 Dennd1a Appl2 Arsb Man1c1 Aurkb Klf7 Cic Amz1 Fcgr1 Parp10 Lrrc20 Dtx3 Ptpn6
Neil3 Reep6 Pdlim2 Neurl1b Fzr1 Smagp Tlr2 Nuf2 Macrod1 Kmt5c Cdk1 Lst1 D530037H12Rik Cldn11 Gtpbp2 Rgs11 Lrrc8c Agap3 Irf7 Depdc1b Selenbp1 Cdkn1b Parpbp Oxld1 Gpsm3
H2ac23 Hes6 Lyl1 Col4a5 Ldb1 Slc25a28 Haus4 Ndrg1 Sema4d Dbp Pabir2 Cx3cr1 Ppm1j LOC100504120 Lonrf1 Aldh1l2 Pwwp3a Rin2 Rassf4 Rras Vsir Ccna2 Id1 Nudt18 Ube2c Zkscan17
BB182297 Bmyc Foxm1 Ralgds E2f7 2010004M13Rik Lrp1 Rbpj Zfpm1 Igip Dhx34 F630007L15Rik Dusp6 Fam174a Znfx1 Fnbp1l D19Ertd409e Ckap2l Ephx1 5830411K21RIK D17H6S56E-5 Arrb2 Map3k5 Nrros Nde1
2310076G05Rik Itgb5 Apobec1 Tmem51 Dmpk Hivep1 Mir99ahg Hoxa1 Ptp4a3 Tifab Rarg Pkn1 Mki67 Zfyve26 Fes Firre Cerk 9630010G10Rik Arhgef39 Plec Rnase4 Cln6 Sgo2a Depdc1a Hdac5
Rfx5 Fbxl14 Slc25a23 Hk2 Kif21b Ascc1 Snx24 Nlrp10 Tifa Cd99 Map3k1 Lsm2 Irak2 Ect2 Echdc3 Rbms1 R3hdm2 Naga Thra Pstpip1 Mast3 Haspin Pfkm Gpr183 Ifi27l2a
Nfil3 Irf2bp2 Syne3 Anln Lpin1 Zfp653 H1f0 Fam193b Fmnl1 Fam110a Tbc1d2b Gbp8 Cks2 Csk Pdxp Fam241a Klf2 Pla2g15 Lfng Rasgef1b Selenow Zdhhc14 Lix1l Ube2t E330020D12Rik
AI413582 Rhog Fhod1 Arhgap45 Emilin2 Neurl4 Oasl2 Neurl2 Pltp Isca2 Fbxo5 C130050O18Rik Rnf26 Miip Tle5 Pdgfb Fahd1 Il15 Dipk1a Zbtb18 Tnrc6b Inafm1 Zfp385a Uprt Ankrd37
Pkd2 Def6 Wdfy2 Kif22 Pld4 Ssh2 Klf13 H2ax A530017D24Rik Rbck1 Apol9b Klhl6 Frmd4b Cdc25b Gamt Foxn3 Cebpb Sgo1 6430706D22Rik Csnk1g2 Nlrc5 Hacd4 Plekho2 Reep4 Sfi1
Ssh3 Themis2 Mef2c Gmnn Slc35c1 Polr3gl Lmnb1 Cd74 Chst12 Pycr1 Ltb Ccnb1 Leng8 Cd24a Rgl1 Ppp1r18 Sipa1 Tmem170b Irf2 Clk2 A130071D04Rik Rasa3 Sdc3 Cdkn2d Arfgef3
Sh2b2 Dguok Mtss1 Lrrc75a Git1 Fbxo21

Set: HYPOCHLOROUS ACID 24341 mouse GSE15457 sample 3385
Study: GSE15457
